# BRD-A07614565_7969312_HA1E_6.0_h_10.0_um

Organism: Homo sapiens
Source: Harmonizome dataset LINCS L1000 CMAP Signatures of Differentially Expressed Genes for Small Molecules
Set type: small molecule perturbation
Association: gene-small molecule associations by differential expression of gene following small molecule perturbation
Measurement: gene expression by L1000 assay

Increased expression (56):
1060P11.3, AK4, AKAP12, ASNS, BNIP3, BNIP3L, CDKN1A, CELF2, CHAC1, CITED2, CTH, DDIT3, DDIT4, DEPP1, DLK1, DUSP3, EIF5, ENO2, GDF15, GSTM3, HERPUD1, HILPDA, HK2, HMOX1, HSPA1A,
IDS, KDM3A, MAP1LC3B, MLF1, MLLT11, MTHFD2, MXI1, NDRG1, NUPR1, P4HA1, PEG3, PGK1, PHGDH, PLOD2, PSAP, RALGDS, RGS1, RIOK3, RNMT, RTN4, SCD, SEL1L3, SLC16A3, SLC2A3, SLC6A8,
SPAG4, SQSTM1, TOX3, TSC22D3, UCHL1, VEGFA

Decreased expression (18):
CALB1 CCN3 CCNA2 CD59 EREG GRIA2 HOXA10 HPGD ID1 INHBA LEF1 POSTN RRS1 SLC26A2 TNC TOP2A ZNF586 ZW10
